Gene list: ethaverine-5337
Species: Homo sapiens
Database: Harmonizome dataset CMAP Signatures of Differentially Expressed Genes for Small Molecules
Set type: small molecule perturbation
Association: gene-small molecule associations by differential expression of gene following small molecule perturbation
Measurement: gene expression by microarray

Increased expression (100):
- AGPAT2 (1-acylglycerol-3-phosphate O-acyltransferase 2)
- AK2 (adenylate kinase 2)
- ANKZF1 (ankyrin repeat and zinc finger peptidyl tRNA hydrolase 1)
- APBB3 (amyloid beta precursor protein binding family B member 3)
- APLP1 (amyloid beta precursor like protein 1)
- BAZ1B (bromodomain adjacent to zinc finger domain 1B)
- BICD1 (BICD cargo adaptor 1)
- BLVRA (biliverdin reductase A)
- BTBD7 (BTB domain containing 7)
- CACTIN (cactin, spliceosome C complex subunit)
- CAMTA2 (calmodulin binding transcription activator 2)
- CASKIN2 (CASK interacting protein 2)
- CCDC25 (coiled-coil domain containing 25)
- CCDC85C (coiled-coil domain containing 85C)
- CCL27 (C-C motif chemokine ligand 27)
- CDC42EP2 (CDC42 effector protein 2)
- CEACAM6 (CEA cell adhesion molecule 6)
- CEP164 (centrosomal protein 164)
- CHPF2 (chondroitin polymerizing factor 2)
- CNTN1 (contactin 1)
- CPTP (ceramide-1-phosphate transfer protein)
- CRYGC (crystallin gamma C)
- CXXC1 (CXXC finger protein 1)
- DGKE (diacylglycerol kinase epsilon)
- DNAL4 (dynein axonemal light chain 4)
- DNM1 (dynamin 1)
- DNMT3A (DNA methyltransferase 3 alpha)
- DVL2 (dishevelled segment polarity protein 2)
- EHD1 (EH domain containing 1)
- ELF4 (E74 like ETS transcription factor 4)
- EML3 (EMAP like 3)
- EXOC7 (exocyst complex component 7)
- FOSL2 (FOS like 2, AP-1 transcription factor subunit)
- FZD7 (frizzled class receptor 7)
- GAS6 (growth arrest specific 6)
- GIT2 (GIT ArfGAP 2)
- GUSBP3 (GUSB pseudogene 3)
- HNRNPH1 (heterogeneous nuclear ribonucleoprotein H1)
- INO80D (INO80 complex subunit D)
- IRF6 (interferon regulatory factor 6)
- ITPR1 (inositol 1,4,5-trisphosphate receptor type 1)
- KCND3 (potassium voltage-gated channel subfamily D member 3)
- KDM4B (lysine demethylase 4B)
- KLF3 (KLF transcription factor 3)
- KRT6B (keratin 6B)
- KYAT1 (kynurenine aminotransferase 1)
- LAMA3 (laminin subunit alpha 3)
- LDB1 (LIM domain binding 1)
- LPCAT4 (lysophosphatidylcholine acyltransferase 4)
- LRRC61 (leucine rich repeat containing 61)
- LYST (lysosomal trafficking regulator)
- MAP1B (microtubule associated protein 1B)
- MAP4 (microtubule associated protein 4)
- MAST4 (microtubule associated serine/threonine kinase family member 4)
- MITF (melanocyte inducing transcription factor)
- MYH14 (myosin heavy chain 14)
- NFKBIB (NFKB inhibitor beta)
- NOP16 (NOP16 nucleolar protein)
- NPIPB15 (nuclear pore complex interacting protein family member B15)
- OSMR (oncostatin M receptor)
- PAX5 (paired box 5)
- PC (pyruvate carboxylase)
- PDCD2 (programmed cell death 2)
- PDLIM7 (PDZ and LIM domain 7)
- PIM2 (Pim-2 proto-oncogene, serine/threonine kinase)
- PITPNM1 (phosphatidylinositol transfer protein membrane associated 1)
- PLA2G10 (phospholipase A2 group X)
- PLEKHO1 (pleckstrin homology domain containing O1)
- PMS2P2 (PMS1 homolog 2, mismatch repair system component pseudogene 2)
- POFUT2 (protein O-fucosyltransferase 2)
- POLR1HASP (POLR1H antisense, pseudogene)
- PPM1F (protein phosphatase, Mg2+/Mn2+ dependent 1F)
- PTGIS (prostaglandin I2 synthase)
- RANGRF (RAN guanine nucleotide release factor)
- RBM19 (RNA binding motif protein 19)
- RGS12 (regulator of G protein signaling 12)
- RGS3 (regulator of G protein signaling 3)
- RIPK4 (receptor interacting serine/threonine kinase 4)
- RNF31 (ring finger protein 31)
- RNPEPL1 (arginyl aminopeptidase like 1)
- SBNO2 (strawberry notch homolog 2)
- SCN10A (sodium voltage-gated channel alpha subunit 10)
- SLC38A12 (solute carrier family 38 member 12)
- SLC4A7 (solute carrier family 4 member 7)
- SLC9A1 (solute carrier family 9 member A1)
- SOX12 (SRY-box transcription factor 12)
- STBD1 (starch binding domain 1)
- SUGP1 (SURP and G-patch domain containing 1)
- TMEM63A (transmembrane protein 63A)
- TMEM80 (transmembrane protein 80)
- TP53I11 (tumor protein p53 inducible protein 11)
- TTC38 (tetratricopeptide repeat domain 38)
- USB1 (U6 snRNA biogenesis phosphodiesterase 1)
- USP20 (ubiquitin specific peptidase 20)
- XRCC4 (X-ray repair cross complementing 4)
- XYLB (xylulokinase)
- ZBTB43 (zinc finger and BTB domain containing 43)
- ZNF250 (zinc finger protein 250)
- ZNF34 (zinc finger protein 34)
- ZNF589 (zinc finger protein 589)

Decreased expression (100):
- FIP1L1 (factor interacting with PAPOLA and CPSF1)
- KPNA4 (karyopherin subunit alpha 4)
- CHCHD7 (coiled-coil-helix-coiled-coil-helix domain containing 7)
- PUS7L (pseudouridine synthase 7 like)
- DNAJC24 (DnaJ heat shock protein family (Hsp40) member C24)
- VCPKMT (valosin containing protein lysine methyltransferase)
- CSGALNACT2 (chondroitin sulfate N-acetylgalactosaminyltransferase 2)
- PECR (peroxisomal trans-2-enoyl-CoA reductase)
- NPM3 (nucleophosmin/nucleoplasmin 3)
- ATAD3A (ATPase family AAA domain containing 3A)
- C1orf159 (chromosome 1 open reading frame 159)
- ADAM15 (ADAM metallopeptidase domain 15)
- CRELD1 (CRELD disulfide isomerase 1)
- SPATA7 (spermatogenesis associated 7)
- RRN3 (RNA polymerase I transcription factor RRN3)
- LIG4 (DNA ligase 4)
- RNF121 (ring finger protein 121)
- GAR1 (GAR1 ribonucleoprotein)
- ZNF675 (zinc finger protein 675)
- CPAP (centrosome assembly and centriole elongation protein)
- ZNF124 (zinc finger protein 124)
- SMAD5 (SMAD family member 5)
- KCTD20 (potassium channel tetramerization domain containing 20)
- MAP3K2 (mitogen-activated protein kinase kinase kinase 2)
- RINT1 (RAD50 interactor 1)
- MAN2C1 (mannosidase alpha class 2C member 1)
- ZMAT5 (zinc finger matrin-type 5)
- SGK1 (serum/glucocorticoid regulated kinase 1)
- TEDC2 (tubulin epsilon and delta complex 2)
- ABHD18 (abhydrolase domain containing 18)
- LMNB1 (lamin B1)
- MTERF1 (mitochondrial transcription termination factor 1)
- THNSL1 (threonine synthase like 1)
- IFI6 (interferon alpha inducible protein 6)
- FAM53B (family with sequence similarity 53 member B)
- SH2D4A (SH2 domain containing 4A)
- PLA2G12A (phospholipase A2 group XIIA)
- H2AC18 (H2A clustered histone 18)
- RASA2 (RAS p21 protein activator 2)
- PRSS8 (serine protease 8)
- SNUPN (snurportin 1)
- DNAJC3 (DnaJ heat shock protein family (Hsp40) member C3)
- AIDA (axin interactor, dorsalization associated)
- CTNNBIP1 (catenin beta interacting protein 1)
- CDK20 (cyclin dependent kinase 20)
- FKBP10 (FKBP prolyl isomerase 10)
- CD82 (CD82 molecule)
- ZNF165 (zinc finger protein 165)
- SLC35F5 (solute carrier family 35 member F5)
- NRGN (neurogranin)
- H2BC10 (H2B clustered histone 10)
- SOAT1 (sterol O-acyltransferase 1)
- DNAJB14 (DnaJ heat shock protein family (Hsp40) member B14)
- FLRT3 (fibronectin leucine rich transmembrane protein 3)
- NHLRC2 (NHL repeat containing 2)
- ARHGEF26 (Rho guanine nucleotide exchange factor 26)
- DCP1A (decapping mRNA 1A)
- SLC26A2 (solute carrier family 26 member 2)
- C1orf56 (chromosome 1 open reading frame 56)
- TRAF5 (TNF receptor associated factor 5)
- PDP1 (pyruvate dehydrogenase phosphatase catalytic subunit 1)
- MBTPS2 (membrane bound transcription factor peptidase, site 2)
- KIFC1 (kinesin family member C1)
- MAP3K20 (mitogen-activated protein kinase kinase kinase 20)
- SMG9 (SMG9 nonsense mediated mRNA decay factor)
- MINDY3 (MINDY lysine 48 deubiquitinase 3)
- PYGL (glycogen phosphorylase L)
- DNAJA2 (DnaJ heat shock protein family (Hsp40) member A2)
- MXD3 (MAX dimerization protein 3)
- UBXN8 (UBX domain protein 8)
- GNA13 (G protein subunit alpha 13)
- ROBO1 (roundabout guidance receptor 1)
- NUS1P3 (NUS1 pseudogene 3)
- MANEA (mannosidase endo-alpha)
- SLC25A21 (solute carrier family 25 member 21)
- CEP97 (centrosomal protein 97)
- THRAP3 (thyroid hormone receptor associated protein 3)
- FZD3 (frizzled class receptor 3)
- TMEM230 (transmembrane protein 230)
- HHEX (hematopoietically expressed homeobox)
- C10orf88 (chromosome 10 open reading frame 88)
- SMARCAL1 (SNF2 related chromatin remodeling annealing helicase 1)
- EHHADH (enoyl-CoA hydratase and 3-hydroxyacyl CoA dehydrogenase)
- TXNIP (thioredoxin interacting protein)
- RIPK1 (receptor interacting serine/threonine kinase 1)
- GPHN (gephyrin)
- ZNF480 (zinc finger protein 480)
- SETD1B (SET domain containing 1B, histone lysine methyltransferase)
- RWDD2A (RWD domain containing 2A)
- GDAP1 (ganglioside induced differentiation associated protein 1)
- ACYP2 (acylphosphatase 2)
- HIKESHI (heat shock protein nuclear import factor hikeshi)
- SLC39A1 (solute carrier family 39 member 1)
- EEF2KMT (eukaryotic elongation factor 2 lysine methyltransferase)
- ABCC5 (ATP binding cassette subfamily C member 5)
- SNHG3 (small nucleolar RNA host gene 3)
- CBR4 (carbonyl reductase 4)
- MEIS1 (Meis homeobox 1)
- BTF3P12 (basic transcription factor 3 pseudogene 12)
- TIGAR (TP53 induced glycolysis regulatory phosphatase)
